Organism: Rattus norvegicus
Source: Enrichr library DrugMatrix
Set type: genes differentially expressed in rat or human cells and tissues after a compound
Resource: https://ntp.niehs.nih.gov/drugmatrix/

Up-regulated or higher (285):
Cp Tmem14c Mgat2 Cdv3l1 Serpina3m Arl1 Arg1 Mtx2 Timm8a1 Ugt2b15 Gldc Itih3 Nrbp2 Atp5mc1 Psma6 Acsl4 Jagn1 Gchfr Ndufb8 Eif5 Hsd17b6 Nudt4 Havcr1 Rab5if Rnd2
Msmo1 Commd5 Prkar2a Eif2s1 Lcn2 Itih4 Idi1 Thtpa Ppp1ca Psmb7 Cyp17a1 Unc50 Csde1 Rps17 Grpel1 Dusp7 Apoa1 Gc Tat C4bpb Larp4b C18h18orf32 Rpp14 Mrpl41 Lamp2
Manf Herpud1 G0s2 Minpp1 Ndufa5 Stap2 Ssr3 Txnip Rps10 Eif4a1 Nek6 Irf7 Msrb1 Tnfrsf9 Nlrp6 Ubl3 Nifk Cpn1 Pdia4 Ltap1 Ndufv2 Cisd1 Rpl23 Rpl35a Fcgrt
Pgam1 Hp Ipo7 Vtn Ctss Oas1k Tmem38b C1s Eif4e Rcl1 Prdx4 Cox7b Ndufb11 Pcolce Rab29 Serpina10 Stat3 Gnpnat1 As3mt Guk1 Txndc12 Fmo5 Cstb Clcn1 Hspa5
Stard10 HSD3B C1h11orf58 Uqcrh Acp2 Pla1a Tnfrsf1a C2 Gk Fetub Fth1 Fgb Nupr1 Pnpt1 Asgr1 Ssr2 Sult1e1 Lamtor2 Amfr Creld2 C9 Ube2f Derl1 Lsm8 Tmed2
Pdia5 Usp18 Cyp51 Enpp2 Hmgcs1 Acat1 S100b F5 Polr2i Isyna1 Icam1 Dnajb9 Tm4sf4 F10 Desi2 Sult1b1 Tmem97 Cfi Sds Gemin6 Eef1b2 Unc5a Tram1 Igfbp2 Cd302
Ndufs2 Plrg1 Sult1a1 Mrps7 Yipf5 Tmt1a Serpind1 Dnajc3 Sdf2l1 Farsb Serp1 Smim14 Ctsl Rdh11 C5l1 Cyp2a2 Yrdc Akr1d1 Rraga Fndc3b Gda Tgoln2 Rps20 Lurap1l Agt
Tmed9 Decr1 Hadhb Cbfb Eif2s2 Tm9sf2 Atp6v0b Lbp Slc38a3 Arf4 Wbp1l Cxcl1 Rpl18 Stt3b Chpt1 Dpys Bet1 Nedd8 Rps8 Pfdn5 Slc4a4 Selenop Nubp1 Kdelr2 Srm
Proc Myd88 Serpina7 Hspb8 Dcn Slc16a1 C4bpa Alb Tmed7 Churc1 Tars1 Cyp8b1 Sc5d Fbxo9 Txn1 Vmp1 Tmed10 Cdh1 Rbp1 Serping1 Sertad1 Rbis Selenof Serpina3n RGD1565157
Uso1 Ube2g2 Yipf1 Arf5 Orm1 Sephs2 A2m Serpina11 Ube2b Fkbp11 Glul Lcat Fh Gabarap Tmem256 LOC679725 Pccb G3bp2 Pah Sec22b C3 Timm10 Prkd3 Ftcd Sumo3
Mat1a Cd63 Nme2 Atp6v1h Sar1b Cks1b Sod2 Mrpl43 Retreg1 Itpa Sec11a Fam98a Emc3 Ran Col18a1 Cdk9 Mbl1 Cdc50a Uox Apcs Ctsh Cyp3a23-3a1 Spp2 Zeb1 Stat2
Tmem176a Gys2 Amigo3 Ninj1 Ubl4a Uqcc2 Plpp5 Sec23b Pttg1ip Spcs3

Down-regulated or lower (315):
Aadac, Abat, Abca8a, Abcb11, Abcc2, Abcc6, Acadl, Acadm, Acads, Acly, Acox1, Acox2, Acsl1, Acss2, Acy1, Adamtsl4, Adh1c, Adh4, Adi1, Adipor2, Adora3, Adtrp, Akr1c14, Akr7a3, Alad,
Alas2, Aldh3a2, Amacr, Ang, Anp32a, Aox1, Apoa5, Apoe, Arap1, Arhgef19, Atf3, Atosa, Atp5f1d, Atp5mc2, Atp5pb, Atp5po, Avpr1a, Azgp1, Bag3, Banf1, Bcap31, Bckdhb, Bkgd, Bsg, C17h6orf62-ps1,
Ca3, Ca5a, Calm2, Cavin3, Ccdc126, Ccs, Cd14, Cd74, Cdip1, Cdo1, Cebpa, Cela1, Cept1, Ces1c, Ces1e, CES5, Cib2, Cisd3, Cmbl, Col4a1, Comt, Cops4, Coq10a, Cox5a, Crem,
Crot, Csad, Csrp1, Ctdsp1, Cth, Ctsc, Cxcl12, Cxcl9, Cyb5a, Cyp1a2, Cyp2c11, Cyp2c6, Cyp2e1, Cyp2f4, Cyp3a18, Cyp4f6, Dapk1, Dcxr, Ddc, Depp1, Dgat2, Dhrs3, Dhtkd1, Diaph1, Dio1,
Dmgdh, Dnase1l3, Dpp4, Dynlt3, Ebpl, Eci3, Ehhadh, Ei24, Enpep, Enpp3, Ephx1, Ethe1, Fabp1, Fabp7, Fads1, Fads2, Fah, Fahd2a, Fam120a, Fasn, Fbp1, Fbxw5, Fgfr2, Fos, Furin,
G6pc1, Galnt11, Gamt, Gars1, Gbe1, Gckr, Gclc, Gclm, Gjb1, Glod5, Gnmt, Grhpr, Gsta2, Gstm1, Gsta3, Gstt1, Gstt3, Hacl1, Hadh, Hao2, Hebp1, Helz2, Hmga2, Hnrnpm, Hoga1, Hrg,
Hsd17b2, Hspe1, Htra1, Ibsp, Ier2, Igfbp3, Inhbe, Insig2, Jun, Kank1, Katnbl1, Kcna2, Khk, Klf6, Pnp, Kynu, Lactb2, Ldhal1, Lhpp, Lipc, LOC100125365, LOC120101643, LOC685548, Lrpprc, Lypla1,
Macrod1, Maob, Mdh2, Me1, Mgat4b, Mgst1, Mif, Mrpl15, Mtarc2, Myh9, Ndufb10, Ndufs7, Nfe2l2, Nipsnap3a, Nit1, Nlgn2, Nme3, Nnt, Nr0b2, Nr1h3, Nrep, Nt5e, Os9, Osgin1, Otc,
Pabir1, Papss2, Pck1, Pdk4, Pdlim1, Pecr, Perp, Pgap6, Pgk1, Pgrmc1, Pgrmc2, Phb2, Pigr, Pkdcc, Pklr, Plbd2, Plk2, Pmvk, Pnrc1, Pon1, Pon2, Popdc2, Ppdpf, Ppp1r3c, Prdx1,
Prodh2, Prph, Psma4, Psme1, Psmg1, Ptgr1, Pts, Pyroxd2, Rab38, Rack1, Rarres2, Rbm10, Rbm8a, Rcbtb2, Reep6, Retsat, RGD1561181, RGD1564906, Rida, Rnase4, Rnaset2, Rpl10, Rpl10a, Rpl39, Rpl6,
Rps11, Rps15, Rps19, Rps6, Rrp7a, Samm50, Sccpdh, Sdhb, Selenbp1, Selenow, Serf2, Serpina3c, Sgta, Shmt2, Slc10a1, Slc19a2, Slc22a1, Slc22a18, Slc25a25, Slc25a30, Slc37a4, Slc39a4, Slc39a8, Slc46a1, Slco2b1,
Slpi, Smad5, Snrnp25, Sod1, Sparc, Sptbn1, Srd5a1, Stac3, Stmn1, Stmp1, SULT1C1, Sult2a1, Tacr1, Taldo1, Tbca, Tbce, Tcea3, Tcp1, Tmbim6, Tmem135, Tmem150a, Tmem205, Trap1, Tsku, Tst,
Ttn, Tubb4b, Ugdh, Ugp2, UGT1A6, Upb1, Uqcrc2, Vegfa, Vps51, Wbp2, Xpo7, Xylb, Zfp36l1, Znrf1

Gene set: Methotrexate-27 mg/kg in Corn Oil-Rat-Liver-3d
